Organism: Homo sapiens
Source: Harmonizome dataset NIBR DRUG-seq U2OS MoA Box Gene Expression Profiles
Set type: drug perturbation
Association: gene-drug perturbation associations by differential expression of gene following drug perturbation
Measurement: gene expression by RNA-seq

Increased expression (4):
- RPLP2 (ribosomal protein lateral stalk subunit P2)
- GPX4 (glutathione peroxidase 4)
- UBC (ubiquitin C)
- SELENOW (selenoprotein W)

Decreased expression (1):
TRAPPC9

Gene list: BC-50-TK39_10uM
Dose=10uM, Vpc23019, Lysophospholipid edg3 (S1P3) Receptor Antagonists;Lysophospholipid edg8 (S1P5) Receptor Partial Agonists;Lysophospholipid edg6 (S1P4) Receptor Agonists;Lysophospholipid edg1 (S1P1) Receptor Antagonists targeting S1PR1, S1PR3, S1PR4, S1PR5 (Novartis, 11588811)
Link: https://pubchem.ncbi.nlm.nih.gov/compound/11588811
